Gene list: CPC002 PC3 6H-cinobufagin-10.0
Species: Homo sapiens
Database: Enrichr library LINCS L1000 Chem Pert
Set type: genes differentially expressed after treatment with a drug or compound
Resource: https://clue.io/

Up-regulated or higher (62):
- AURKA (aurora kinase A)
- C11orf71 (chromosome 11 open reading frame 71)
- TCP10L3 (t-complex 10 like 3 (pseudogene))
- TBC1D1 (TBC1 domain family member 1)
- AKR1B1 (aldo-keto reductase family 1 member B)
- CHMP1B (charged multivesicular body protein 1B)
- FZD3 (frizzled class receptor 3)
- CCDC59 (coiled-coil domain containing 59)
- APOO (apolipoprotein O)
- HNF4G (hepatocyte nuclear factor 4 gamma)
- LRPAP1 (LDL receptor related protein associated protein 1)
- AGO2 (argonaute RISC catalytic component 2)
- AMDHD2 (amidohydrolase domain containing 2)
- TBXA2R (thromboxane A2 receptor)
- ITGB2 (integrin subunit beta 2)
- APOE (apolipoprotein E)
- CCDC22 (CCC complex scaffolding subunit CCDC22)
- CLDN7 (claudin 7)
- ELOVL6 (ELOVL fatty acid elongase 6)
- ARRB2 (arrestin beta 2)
- SYK (spleen associated tyrosine kinase)
- ELAVL1 (ELAV like RNA binding protein 1)
- AP2S1 (adaptor related protein complex 2 subunit sigma 1)
- ANGPTL2 (angiopoietin like 2)
- PHKB (phosphorylase kinase regulatory subunit beta)
- CACNG4 (calcium voltage-gated channel auxiliary subunit gamma 4)
- G3BP2 (G3BP stress granule assembly factor 2)
- CACNG5 (calcium voltage-gated channel auxiliary subunit gamma 5)
- CARMIL1 (capping protein regulator and myosin 1 linker 1)
- CILP (cartilage intermediate layer protein)
- ARL4C (ARF like GTPase 4C)
- CORIN (corin, serine peptidase)
- LAP3 (leucine aminopeptidase 3)
- ADRA1A (adrenoceptor alpha 1A)
- TAF1A (TATA-box binding protein associated factor, RNA polymerase I subunit A)
- NOS3 (nitric oxide synthase 3)
- GPC1 (glypican 1)
- CORO1A (coronin 1A)
- IL16 (interleukin 16)
- AQP1 (aquaporin 1 (Colton blood group))
- PWP1 (PWP1 homolog, endonuclein)
- JPT2 (Jupiter microtubule associated homolog 2)
- NABP1 (nucleic acid binding protein 1)
- H2AC11 (H2A clustered histone 11)
- ACSF2 (acyl-CoA synthetase family member 2)
- RAD50 (RAD50 double strand break repair protein)
- PGRMC1 (progesterone receptor membrane component 1)
- PRCP (prolylcarboxypeptidase)
- UBQLN2 (ubiquilin 2)
- GTF2H2B (general transcription factor IIH subunit 2B (pseudogene))
- DSG2 (desmoglein 2)
- NOTCH1 (notch receptor 1)
- ATP6V0E1 (ATPase H+ transporting V0 subunit e1)
- ATP1A1 (ATPase Na+/K+ transporting subunit alpha 1)
- NALF2 (NALCN channel auxiliary factor 2)
- REG1CP (regenerating family member 1 gamma, pseudogene)
- POLE2 (DNA polymerase epsilon 2, accessory subunit)
- CENPS (centromere protein S)
- CNPY2 (canopy FGF signaling regulator 2)
- ESR1 (estrogen receptor 1)
- GPR107 (G protein-coupled receptor 107)
- ATXN10 (ataxin 10)

Down-regulated or lower (23):
CTTN ATP2B3 PCM1 NPEPL1 HTR3A ITIH4 SIKE1 CD81 RREB1 CCN2 BNIP3L RPA1 MVB12B CTSE NAV2 PKLR HUNK REEP4 GABRP SSTR3 KCNF1 CAD POU4F2
